# LJP006 MDAMB231 3H-radicicol-0.37

Organism: Homo sapiens
Source: Enrichr library LINCS L1000 Chem Pert
Set type: genes differentially expressed after treatment with a drug or compound
Resource: https://clue.io/

Up-regulated or higher (32):
FOLR1, HSPH1, IFITM2, HSP90AB1, AVPI1, ABLIM1, S100A1, BAG3, ITPKB, HSPA8, HSPA6, HSPA1A, SPOCK2, CLDN10, AQP3, VCAM1, PPBP, RPS4Y1, SELENOP, GNLY, AUTS2, PBX1, HSPD1, LITAF, GPM6B,
IFITM1, KRT17, TIMP3, KRT6A, MUC5B, SST, DNAJB1

Down-regulated or lower (34):
- HOXA10 (homeobox A10)
- LDHB (lactate dehydrogenase B)
- KIF5C (kinesin family member 5C)
- REEP1 (receptor accessory protein 1)
- HES1 (hes family bHLH transcription factor 1)
- BEX1 (brain expressed X-linked 1)
- PCLO (piccolo presynaptic cytomatrix protein)
- ALCAM (activated leukocyte cell adhesion molecule)
- ELK3 (ETS transcription factor ELK3)
- TNC (tenascin C)
- IGFBP2 (insulin like growth factor binding protein 2)
- XIST (X inactive specific transcript)
- GOLGA8A (golgin A8 family member A)
- SRPX (sushi repeat containing protein X-linked)
- PTGDS (prostaglandin D2 synthase)
- GPM6A (glycoprotein M6A)
- TIPARP (TCDD inducible poly(ADP-ribose) polymerase)
- GALNT7 (polypeptide N-acetylgalactosaminyltransferase 7)
- MYH11 (myosin heavy chain 11)
- HSD17B6 (hydroxysteroid 17-beta dehydrogenase 6)
- NAV3 (neuron navigator 3)
- SOX11 (SRY-box transcription factor 11)
- EFNB2 (ephrin B2)
- IER3 (immediate early response 3)
- NPY (neuropeptide Y)
- CEBPA (CCAAT enhancer binding protein alpha)
- PTN (pleiotrophin)
- NCAM1 (neural cell adhesion molecule 1)
- IL13RA2 (interleukin 13 receptor subunit alpha 2)
- LAMC1 (laminin subunit gamma 1)
- STEAP1 (STEAP family member 1)
- TFAP2B (transcription factor AP-2 beta)
- FUCA1 (alpha-L-fucosidase 1)
- CHRDL1 (chordin like 1)
